Gene set: Foscarnet-350 mg/kg in Saline-Rat-Kidney-3d
Species: Rattus norvegicus
Database: Enrichr library DrugMatrix
Set type: genes differentially expressed in rat or human cells and tissues after a compound
Resource: https://ntp.niehs.nih.gov/drugmatrix/

Up-regulated or higher (273):
Acaa2, Acadm, Acsm2, Adamts1, Adipor2, Adora3, Adprs, Ahdc1, Alas2, Anapc11, Ankmy2, Ankrd13c, Anp32e, Anpep, Anxa1, Apoo, Atp1b1, Atp5f1a, Atp5f1c, Atp5mc3, Atp6v0b, Atrnl1, Banf1, Bckdhb, Bkgd,
Btf3, Btg2, Bzw1, C18h18orf32, Calm3, Calml4, Ccnt2, Cdc5l, Cdh1, Cdhr5, Chd4, Ciapin1, Cib1, Cideb, Cisd1, Clcn1, Clp1, Clybl, Cnppd1, Col4a5, Col5a1, Col6a3, Cpeb4, Cpne3, Cpt1a,
Creld2, Cryz, Csde1, Ctdsp1, Cx3cl1, Cxcl12, Cxcl16, Cxxc5, Dao, Ddx6, Dhrs11, Dnpep, Dpp7, Dram2, Dus1l, Dusp2, Dusp7, Dync1i2, Echdc2, Egln1, Eln, Emc10, Ermp1, Esd, Espn,
Ethe1, Etv5, Fam111a, Fam120a, Fbln5, Fcgrt, Fos, Fth1, Furin, G0s2, G6pc1, Galnt2, Gatm, Gda, Glcci1, Glod5, Glul, Grn, Gsta2, Gstt3, Hadh, Hand1, Hao2, Haus4, Hcfc1r1,
Hexa, HIAT1, HIST1H4B, Hk1, Hmgn1, Hspa8, Id2, Id3, Igfbp3, Igsf11, Immt, Inhbe, Isg20l1, Jun, Jup, Kcna2, Kifc1, Klf7, Kmt5c, Lamb1, Lamtor1, Lamtor4, Laptm4b, Larp4b, Lig1,
Lman1, Lrp1, Lrpap1, Ltbp4, Lypla1, Lyplal1, Maf, Maf1, Mag, Maged2, Manba, Marchf6, Marcks, Mbtps1, Med1, Mgat3, Micos10, Minpp1, Mllt6, Mmp11, Mmp2, Mpc1, Mrpl28, Mrpl52, Mrpl53,
Mrps25, Mrps33, Msrb1, Mtarc2, Mtx2, Mxd4, Myadm, Nat8f3, Ndufb11, Nid2, Nlgn2, Nptxr, Nr2f2, Nr2f6, Nrep, Nsmaf, Nup93, Oplah, Pabir1, Pacc1, Pan3, Papss1, Park7, Pcbp1, Pccb,
Pck1, Pecr, Pkig, Plac8, Plagl1, Plbd2, Plpp3, Pnrc1, Popdc2, Ppp1r1a, Prc1, Prkar2a, Prph, Psmd11, Ptdss1, Pts, Puf60, Pyroxd2, Rbbp7, Rbp1, Rere, Retsat, Rexo2, Rhoc, Rin2,
Rmnd5a, Rnf10, Rpl23, Rtl8a, Scn4a, Sdcbp, Sdhb, Sdhd, Sec11a, Secisbp2l, Sephs2, Septin4, Serp1, Sert1, Sf3b2, Slc13a2, Slc16a1, Slc17a5, Slc19a1, Slc4a4, Smagp, Smtnl2, Snw1, Snx3, Sparc,
Sppl2a, Src, Ssr2, Stard7, Stat3, Stmn1, Stmp1, Tacr1, Tff3, Thada, Tjp1, Tm9sf2, Tmem134, Tmem147, Tmem205, Tmem222, Tmem252, Tmem256, Tmlhe, Tnc, Tns1, Trappc1, Trappc2, Trim35, Tsc22d4,
Tsen34, Tspan3, Tubb4b, Tubb5, Txnip, Tyrobp, Ubl3, Ugdh, Uhrf2, Umod, Usp5, Vamp2, Vegfa, Vps51, Wbp2, Wdr83os, Wls, Ywhah, Zfand6, Zfp36, Zfp36l1, Zfp36l2, Zmynd8

Down-regulated or lower (327):
Herpud1, Selenop, Epcam, Arl2bp, Cyp2e1, Kmt5a, Ccng1, Rpl10, Ephx1, Hsbp1, Zfp219, Fam20c, Acsl3, Tatdn2, Ap2m1, Slc7a12, Ppp1cb, Slc25a10, Gsta3, C1h11orf58, Vim, Cdo1, Aldh6a1, Ddx1, Rbm39,
Smad5, Psme4, Slc22a1, Npm1, Rheb, Msmo1, Pfdn5, Pitpnb, Tpt1, Rbis, Gstp1, Nme1, Cyp4a8, Gclm, Guk1, Acadl, Arf5, Fahd1, Anp32a, RGD1565157, Rpl39, Fbxw5, Man2c1, Hoga1, Fbp1,
Rhcg, Hspe1, Cbr4, Slc38a2, Dmgdh, Gnmt, Calb1, Canx, Idh3g, Rida, Rab11a, Rab5a, Eci3, Bex3, Rpl6, Cdc50a, Rpl29, Suclg1, Ldha, Nme2, Akr1b1, Ca2, Ctnnal1, Uso1, Enpep,
Tcp1, Psmc1, Slc22a18, Trappc2l, Atp5mf, Rela, Gpm6a, Nherf1, Psma5, Tmed2, Bles03, Nit2, RGD1561181, Eif4g2, Glyatl2, Cdip1, Rpl32, Rpl12, Brox, Tceal9, Bpnt1, Cryab, Ldhal1, Dohh, Acp5,
Hbs1l, Pdzk1ip1, Hnrnpk, Chpt1, Xpo7, Acss2, Lrp2, Inmt, Msl3, Atp5po, Lmbrd1, Tmem223, Cisd3, Anapc5, Nfe2l2, Rps17, Rpl21, Snn, Rps3a, Atp6v1f, Exosc4, Calm2, LOC302085, Pgrmc1, Macrod1,
Snrpel1, Rps15, Nit1, Ndufb8, Aspa, Fah, Ube2b, Sod1, Rhoa, Rps10, Iah1, Cox7b, Ncbp1, Eif3h, Babam2, Rpsa, Klk1b3, Ndrg1, Slc25a3, Trir, Rab29, Prdx2, Crat, Efr3a, Acaa1b,
Akr7a3, Psma4, Ppp2r1b, Ostf1, LOC685548, Pah, Cox5a, Eif2s1, Slc22a12, Selenbp1, Dstn, Atp5mc2, Dcn, Decr1, Osgin1, Dcxr, Mfn2, Ndufv2, Vdac3, Taldo1, Vps29, Apoe, Acads, Acy1, Ctsl,
Slpi, Cd63, RGD1564906, Hacl1, Ndufb10, Pklr, Hsd11b2, Atp5pb, Atp6ap2, Upb1, Sdc2, Uqcrc2, Mif, Tprg1l, Isoc2b, Defb1, Eif3g, Lamp2, Mgst1, Fahd2a, Haao, Slc3a1, Cggbp1, Prodh2, Mrpl27,
Mrps23, Ibsp, Rack1, Atp5f1d, Gbe1, Dpp4, Gabarap, Atp6v1h, Gal, Slc22a2, Pgk1, Nap1l4, Tmed7, Jtb, Jade1, Copz1, Slco1a1, Hprt1, Hspa5, Ccdc17, Cltrn, Csad, Galm, P4hb, Wfdc2,
Churc1, Csrp1, Psme1, Nudt4, Vps25, Pdia3, Nr0b2, Gpx3, Cox19, Pgam1, Ccni, Gdi2, Kiaa1191, Cope, Sod2, Chchd3, Ccs, Egf, Sult1a1, Mrpl9, Cycs, Tuba1b, RT1-Da, Pnp, Stx7,
Cox17, Rnpep, Npc2, Echs1, Hnmt, Vkorc1, Ndufaf8, Spp1, Ddc, Alad, Tmbim6, Spp2, Kdelr1, Mrps16, Khk, Uqcrh, Slc27a2, Mdh2, Dek, Plekhb2, Nnt, Tmed9, Nupr1, Sccpdh, Adi1,
Usp3, Pdcd6ip, Shmt2, Lamtor2, Mpst, Urod, Rpl10a, Pole4, Folr1, Fmo3, Odc1, Crym, Copb2, Rnasek, Ggh, Aifm1, Stard10, Ugp2, Comt, Smpd1, Psma1, Mat2b, Ppp1cc, Cyb5a, Fh,
Etnk1, Ldhb, Map4k3, Psmc2, Sat2, Txn1, Rps5, Prdx1, Psmb3, Galnt11, Gclc, Ldhd, Acta2, Aspg, Rps20, Ola1, Rps6, Fxyd2, Ezr, Ces1c, Mccc1, Cd48, Cox7a2l, Ndufa5, S100a4,
Isca1, Swi5
